# CPC014 HEPG2 6H-x0379-10.0

Organism: Homo sapiens
Source: Enrichr library LINCS L1000 Chem Pert
Set type: genes differentially expressed after treatment with a drug or compound
Resource: https://clue.io/

Up-regulated or higher (36):
TCF12 CLN3 HTR5A ADH5 BNC2 SMC1A C5 HNRNPH2 IL22RA1 DNAH9 AP3D1 PTK2B ATG3 VIPAS39 ASRGL1 ADH7 GABRB3 EHMT1 ZC3H7B DICER1 CCL5 CLDN7 SLC5A6 ZWILCH SYNGR3
FASTKD1 HNF4G LMX1B KIF5C LOXL1 MTMR1 SIRT3 BLOC1S1 TOX4 IL27RA PCLAF

Down-regulated or lower (43):
AAK1, ABCA5, ABCA6, ACAA2, ADAM17, ADI1, ADM, APOA1, ATP2B2, BCAP29, C6orf62, CA3, CCHCR1, CCNC, CD8B, COPZ1, CST6, DDB2, DSG2, FPGS, FUT4, H2BC8, IDH3A, IL13RA1, IMPG2,
ITGA2B, KRT84, LINC01565, NMT1, NPHS1, NUP188, OPLAH, P2RY14, P2RY2, PPP1R12B, PTPN21, RBCK1, SMC4, TDRD3, UBR7, WASHC3, ZNF821, ZNF91
